Sulfisoxazole_SNU-1
Homo sapiens, Harmonizome dataset Tahoe Therapeutics Tahoe 100M Perturbation Atlas

Sulfisoxazole perturbation in SNU-1 cell line (Tahoe Therapeutics)

Set type: drug perturbation
Association: gene-drug perturbation associations by differential expression of gene following drug perturbation
Measurement: gene expression by RNA-seq

Increased expression (100):
RPL4, IMMP2L, SMYD3, SDK1, DHFR, RPS18, ENO2, ZBTB20, NQO1, HLA-B, IRS1, TXNRD1, RBM25, MT2A, MBD5, OSMR, ANKRD36, TBC1D5, CEP112, OFD1, PRELID2, ENOX1, HLA-A, VIM, GIGYF2,
LRBA, LUC7L3, DOCK3, RBFOX1, NUMA1, PYGB, BAZ2B, HNRNPA1, LARP7, IGFBP3, RERE, PABPN1, DOCK1, GBE1, NT5C2, NR6A1, ETS1, SHC1, SCMH1, AHCYL2, NAV2, PPP1R15A, KMT2D, HNRNPH1, GLIS3,
CDC42BPA, RIGI, RPS3, ZNFX1, XKR6, ANKRD12, RHBDD1, KIAA1328, SPG7, NBR1, KLC1, ANKRD26, HIPK2, TMSB10, PITPNC1, PTPRG, PRRC2C, MPRIP, FLNB, BPTF, CHD9, NALF1, NDUFA10, EXOC6, RPS2,
SEPTIN9, BOD1L1, METTL15, SUMF1, DNAAF3, BCL2L1, TRIM25, VPS13C, PRG2, SPG11, SCLT1, RILPL1, ZNF337, PCF11, PLSCR1, AUTS2, FBXL4, FBXO34, PLXNA1, GCC2, FRMD8, RPS15A, NCOA5, YEATS2, BASP1

Decreased expression (100):
GAPDH, HSPA5, HSP90B1, AHNAK, PTMA, CPED1, ACTG1, SCD, SSBP2, TPT1, LDHA, HSP90AA1, TMSB4X, PKM, NFAT5, PDE4B, EML4, DLG1, TJP1, INPP4B, PABPC1, TNFRSF11B, CAMKMT, RHOA, ITGB1,
HSPD1, RPS8, ANXA1, SLC38A2, RPS6, MINDY2, BMP10, ZEB1, QKI, B3GALT1, ERO1A, SMNDC1, ARL4C, RPS23, HNRNPA2B1, PGK1, HSPH1, HSPB1, ADAM10, RPL7A, POTEF, RPLP1, EVI5, RPL19, EIF4A2,
NAP1L1, RPL34, EEF2, VCL, CANX, RPS19, RPLP0, NFIA, RPS25, ZNF217, S100A10, CYB5B, ZFAND3, RTN4, ECT2, TXNIP, RPS24, NBEA, GNB1, IARS1, S100A6, LPP, GNAS, NAMPT, CITED2,
EIF4G2, RPL7, HSPA9, YWHAZ, LOC112694756, CCND1, NUFIP2, SEC24D, JMJD1C, RPL27A, TPM4, RBPJ, WAC, UBC, CDC73, EEF1A1, CACNB4, KMT2E, RPL12, RBMS3, HEG1, SPATS2L, GALNT5, PDIA6, NF1
